Organism: Mus musculus
Source: Enrichr library Drug Perturbations from GEO
Set type: genes differentially expressed after treatment with a drug or compound
Resource: http://www.ncbi.nlm.nih.gov/geo/

Up-regulated or higher (256):
0610039K10Rik, 1600012P17Rik, 1700010N08Rik, 1700012B09Rik, 1700018M17Rik, 1700021A07Rik, 1700034G24Rik, 1700047E10Rik, 1700084M14Rik, 2200002J24Rik, 2300002M23Rik, 2610027F03Rik, 2610528J11Rik, 2810455O05Rik, 4930402D18Rik, 4930402F11Rik, 4930402I19Rik, 4930412F09Rik, 4930471D02Rik, 4930474A20Rik, 4930507A01Rik, 4930539H15Rik, 4930573C08Rik, 4931432P07Rik, 4932416K20Rik,
4933405O20Rik, 6530403H02Rik, 8430406P12Rik, 9530083O12Rik, 9630001P10Rik, A730056A06Rik, Abca1, Abcc10, Abcg1, Ace2, Ackr2, Acrv1, Actc1, Actn2, AI593442, Prg3, Aldh3b3, Apln, Apobec2, Arhgef33, B930063P07Rik, BC048679, BC053393, Bmp8a, C130076G22Rik,
C1s2, C87499, Camp, Card14, Casq1, Catsperb, Ccdc180, Ccdc183, Ccdc192, Ccdc38, Ccer1, Ccl20, Cd164l2, Ceacam10, Ces2e, Ces5a, Cfap52, Chadl, Chil4, Chrdl2, Ciart, Cibar2, Ckmt2, Cox6a2, Cox7a1,
Cpa4, Cpa6, Crabp2, Crisp1, Csn1s1, Csrp3, Cst8, D330040H18Rik, D830030K20Rik, Defb8, Dio2, Dkk2, Dnah11, Dner, Dusp29, E130120C16Rik, E230001N04Rik, Ear10, Egf, Eif1ad15, Eldr, Ephb1, Epx, Etv2, Fabp3,
Fam186a, Fam217a, Ffar4, Fgf15, Foxa1, Gja6, Glod5, Gm12100, Gm14964, Gm17449, Gm20172, Gm3740, Gm5067, Gm6288, Gm9758, Gng4, Gp1ba, Gp9, Gpr149, Gpr158, Gpr61, Grik4, Gsc, Gsdmc2, Guca2a,
H2-M1, H2bc24, Has1, Hmgcll1, Hoxaas3, Hoxb1, Hoxc13, Ido1, Igh-V10, Il6, Iqsec3, Islr2, Itpripl2, Jazf1, Kcnip4, Kcnk1, Kctd14, Klk6, Klra12, Krt23, Krtap6-2, Lcn2, LOC102632051, LOC545964, Loxl2,
Lpcat2b, Lpl, Lrp8, Lrrtm1, Ltf, Magef1, Mgat4d, Mmp21, Mmp3, Mrgpra3, Mstn, Mybpc3, Myl3, Myo15b, Naip1, Ngp, Nlrc4, Npas1, Nxph1, Olfr257, Oog2, Or10ak11, Or10d4b, Or13ae2, Or14c43,
Or1e17, Or1o11, Or2d3b, Or4a71, Or4c10, Or4c109, Or4c29, Or4f4b, Or4k2, Or51f23, Or51k2, Or51v8, Or52ae9, Or52p2, Or56a3, Or5aq6, Or5d35, Or5m3, Or5t15, Or6c69c, Or6x1, Or7e175, Or8b3b, Or8k40, Or9i14,
Otx1, Pah, Papln, Pappa2, Pcdhb11, Pgpep1l, Ppbp, Pramel3c, Prg2, Prl7c1, Prokr1, Prph2, Prps1l1, Prss35, Rasd2, Rasl10a, Reg4, Rfx8, Ryr1, Sack1e, Scgb3a1, Sele, Sgcg, Slc12a1, Slc1a7,
Slc22a2, Slc25a48, Slc46a2, Slc4a5, Slc6a3, Smcp, Spata31e5, Spdya, Spred3, Spta1, Tal2, Tasl2, Tcap, Tent5b, Tnfaip6, Tnfsf18, Tnnc1, Tnni3, Treml1, Trmt2a, Tspan10, Ubd, Unc5cl, Vmn1r40, Vmn1r53,
Vmn1r6, Vps51, Wdr17, Zc2hc1b, Zfp354c, Zfp663

Down-regulated or lower (344):
Ighv1-54, Uox, Gpc3, Acnat1, Sertm1, Ttr, F13b, Acsm1, Gm5087, Sprr1b, Apof, Fabp9, Gata4, Gbp7, Scg2, Tgtp1, Cfap95, Gm9956, Or4c114, Il17a, Agxt, Mup1, Crct1, Dlx6, Misp,
Kcnj9, Ces1c, Nkpd1, Rdh7, Inhca, Or5a3, Tpsab1, A530028O18, Gpr18, Cyp3a44, Tgm4, 4921517D22Rik, Garin3, Alb, Magea8, Saa4, Psmb9, Kmo, Gm9963, Igsf9b, Six3os1, Adam22, Igtp, Ces1e, Apoc4,
Fam227b, Vmn2r71, Gk2, Pzp2, Cyp2a22, Gbp8, F2, Cdrt4os1, Cyp2j5, Msi1, Azgp1, Gpr88, Gal3st2, Gc, Sox8, Vnn3, Bhmt, Apoa1, Vmn2r81, Mug1, Ces1f, Otc, Or10a4, Il1f10, Apoa5,
5730510P18Rik, Serpina6, 8430436N08Rik, Ces1g, Gm5431, Rasgef1c, Fam162b, Grpr, Orm1, Nkg7, 4930553M12Rik, Tap1, Avpr2, Or8d4, Apob, Phex, H2-Eb1, Gcgr, Igfbp1, Ssty2, Tmco5b, Aadac, Ugt2b5, Ldhal6b, Trim21,
C330026H20Rik, Akr1c6, Fabp1, A130071D04Rik, Fgb, Cacng5, Cfhr1, Or6c69b, Gm7361, 5430401H09Rik, Ryr3, Cyp3a25, Mug2, Slitrk6, Sprtn, Or6aa1, 1700048C15Rik, 4930569F06Rik, Lipc, Tmem278, Aadat, A130099P19Rik, LOC102634221, A730008I21Rik, Zfp300,
Aldh1a7, Abo, Ftcd, 8430437N05Rik, Hyal5, Lce1c, Or2y3, Pbld1, Btla, Mcoln3, Vmn1r214, Mucl2, Rlbp1, Cyp2f2, Cyp4a12a, Gbp11, Ndnf, Cyp3a41a, Elovl2, Arhgef37, Gm12250, Ighe, 9930111J21Rik2, C230012O17Rik, Adra2c,
Cga, Vmn1r13, Cdh26, A830054O04Rik, Cma1, Atoh1, Gbp2, Or5h22, Gys2, E030046B03Rik, Ccr2, Serpinf2, Dpf1, Iigp1, Mup4, Serpina3k, C130026L21Rik, Klrg1, Apoc1, Hoxa11, C530014P21Rik, Creb5, Or52e8b, 6430519N07RIK, Heyl,
D130062J21Rik, Fga, Or6n1, 1700016B15Rik, Apol9a, Mtarc1, Spp1, Acnat2, Adam24, Cyp3a16, Gm7461, Arg1, Rgn, Iigp1c, Ifi47, Adam18, Cyp3a11, Dmgdh, Map4k3, A930011G23Rik, Apon, Nlrp1a, Ca3, Saa2, Sult3a1,
Bex3, Kcnq3, Pon1, Krt6a, Sprr4, Col6a6, Cyp2c39, G6pc1, Dgkeos, Serpina1b, Ugt2b37, Eif1ad4, Cpne6, Pck1, Rpusd2, 5430440P10Rik, Rdh16, Cyp2c29, Vnn1, Or2a14, 9430031K09Rik, Hao1, Cyp2c40, Gm12185, Hrg,
Afm, Hpx, Plg, Hmgcs2, Pigr, Kng1, Cfi, Vmn1r237, Sptssb, Pira6, Gm2762, 1700086D15Rik, Mat1a, Serpinc1, Hs3st5, Serpina3m, Crip3, Bdkrb1, Cfd, 4833428M15Rik, 9430022A07Rik, D630004D15RIK, Pcdhb9, Hgd, Hal,
Cst12, Olfr197, D130061D10Rik, Or52h1, Mup5, Dcst2, Ces3b, Pkd2l1, Krt18, Kap, Ankrd63, Lrrc36, Cyp8b1, Snord33, Acot12, Lingo1, Cyp2d26, Cyp2a12, Tex101, BC089597, Sval2, Smc1b, Tpo, Gm15270, Lyzl1,
Tcf21, Spam1, Dlx5, Ugt2b38, Bhmt2, Tdo2, Ambp, Apol9b, Hpd, Spmap2l, 3100002H09Rik, Fbp1, Nat8f2, Or1n2, Hcar2, Ugt2b1, LOC544905, Zmynd10, Lalba, LOC102633540, A630026N12Rik, Apoc3, Or4a66, Cyp2a4, Dnase1l3,
Or10ab5, Mbl2, 4933428M09Rik, Sult1e1, Cdhr3, Cyp2a5, 4930448N21Rik, Etnppl, 1700029H14Rik, Mak, Retnlb, Dsc1, C8a, Apoh, Mbl1, 4930557B06Rik, Defb37, Yes1, Tmprss6, Slc27a5, Ugt2a3, Akr1c20, Itih3, Gpr141b, Ccr8,
Fgg, Dmbt1, Crp, Tgif2lx1, Mup3, Hp, Hc, Cyp4a14, D330023I04Rik, Or4k42, Shroom3, LOC102640237, Bpifb3, Kng2, Orm2, Rbp4, Ugt3a1, Foxb1, Gbp3

Set: rosiglitazone 77999 mouse GSE36875 sample 3100
Study: GSE36875
